Gene set: GSE102756_3_v_2_clpp_mouse
Species: Mus musculus (genes given as human orthologs)
Database: Harmonizome dataset RummaGEO Gene Perturbation Signatures
Description: 3m cc strain c57bl/6j age 3 months /variation wild type cumulus cells passage p1 wt vs 6m cc strain c57bl/6j age 6 months /variation clpp / cumulus cells passage p1 ko (RummaGEO, )
Study: GSE102756
Link: https://rummageo.com/term-search?q=GSE102756
Set type: gene perturbation
Association: gene-gene perturbation associations by differential expression of genes across RNA-seq samples from NCBI GEO
Measurement: gene expression by RNA-seq

Increased expression (32):
ADGRG4 ARID3A ARL11 CDH20 CFAP47 CIITA CLPP COL6A5 DMBX1 FGF14 GABPB2 GCM2 GREB1 H2AC4 HAS2 IGSF6 IL20RB LAX1 LHFPL1 MACC1 MARCHF4 MMP25 MOCOS PCDH11X PDZK1IP1
PHYHIPL PPP1R3A PTGER2 SCIN STRC STUM ZNF784
